Organism: Homo sapiens
Source: Enrichr library RNAseq Automatic GEO Signatures Human
Set type: genes differentially expressed between conditions of a GEO RNA-seq study

Up-regulated or higher (250):
ATP13A3, PRDM1, EXOC5, TRMT13, ZCCHC2, GLIS3, PURB, ARPP19, TOR1AIP2, FAM91A1, USP53, AMPD3, NUS1, TMEM38B, IL6ST, CD163, LTA4H, PPP4R2, AC013461.1, C5orf24, PRKAB2, DCPH1, TAOK1, ZRANB2, PLOD2,
ZNF121, SPCS3, CCL3, SEMA3D, UHMK1, CYCS, CYRIB, CPEB4, NUFIP2, FKTN, IBTK, PHC3, GPX4, MAN1A1, OLR1, INO80D, NFAT5, TRIM23, TMTC1, CSGALNACT2, NT5E, SLC2A1, SLC11A2, OSTM1, AGPAT5,
LMBRD2, RAB12, TLR1, BMAL2, PPFIBP1, PDK1, TMX1, GFPT1, IDS, NARS1, GSDME, TMEM67, DDX21, SYNCRIP, VEGFA, TMEM123, CSF1, NRP1, PTP4A1, CSNK1G1, PRR16, CXCL8, EIF3J, DCUN1D4, RNF175,
CPEB2, TDO2, PYROXD1, SLC4A7, LTN1, KLHL28, MTMR6, SBNO1, IRAK2, SCAMP1, SLC30A7, ZNF267, SKIL, CAMSAP2, ASAP1, CFLAR, ZBTB25, C18ORF21, SHOC2, FLVCR1, GK, ANKRD13C, CLDN12, SOD2, SGK1,
FAM107B, TVP23B, FNDC3A, TLR2, SAMTOR, SAT1, RAP2C, MCL1, PAQR5, DDX3Y, TMED5, KIF5B, MCFD2, ANKRD36BP1, CCDC88A, MITF, SOCS4, TFEC, CAMK2D, MAPK6, GRPEL2, GAS2L3, DCP1A, SLFN5, UBE2D3,
N4BP2, ADAM9, SGTB, CCNL1, KDM7A, BPNT2, PRKAR2A, GPBP1L1, THAP2, NRAS, ARRDC3, ANKRD28, USP12, SMIM13, LRP12, KBTBD8, ZBTB38, CLIC4, KITLG, SLC25A24, MOB1B, FBXO30, AMD1, HDAC9, TMF1,
TNFSF15, BCL10, PIKFYVE, PHACTR2, HOOK3, PURA, WWC2, TFPI2, SELENOI, TWSG1, DHX15, IARS1, SLC5A3, IPMK, ATP2B1, MKLN1, DYRK2, GEM, BIRC3, SEC22B, ZNF654, RBPJ, TOP1, RPRD1A, SLC35F5,
PNO1, CLDN1, DUSP1, XIAP, CBLB, TNFAIP8, DSE, ZBTB21, SLC41A2, PTAR1, NPEPPS, HOMER1, ITGA2, EBF1, RPL23AP82, PHLDA1, LIMS1, MAP3K2, SLC39A14, NFKBIA, OXSR1, DNAJC10, AKIRIN2, WASHC4, IDH3A,
YTHDF3, CPOX, CCL20, ZFYVE16, TTC39B, DNAJB14, DTX4, PJA2, P3H2, LCOR, ITGB8, URI1, SLC25A32, SRP72, BNIP3L, LMAN1, CSRNP1, NRG1, TMEM64, SGK3, BCAT1, ITGAV, LARP4, CCL4L2, G3BP1,
SOAT1, OTUD4, HK2, ERO1A, RND3, ADSS2, AKIRIN1, SP3, STK38L, CRYBG3, AK4, STYX, ABL2, SLC38A2, RSL24D1, PCNX4, SEC24A, AHCYL1, ZNF697, HIF1A, GCLM, ZEB2, NAA30, FGF2, FAR1

Down-regulated or lower (250):
ARHGEF3, KIFC1, CDCA8, FGD3, PCSK6, SELENOP, ZWINT, LPAR5, NLRX1, CAPN1, NCAPD2, ST3GAL1, ATF6B, ADCY9, PIGK, ARHGAP27, MRPL9, H6PD, PTK2B, PLK2, SUN2, KCNAB2, TK1, CSK, IRAG2,
NSD2, GAREM1, NRROS, IQGAP3, RPSA, ABCA2, MATN2, LDHB, GLMP, CMTM7, TMEM154, RPL4, FLT3, TRAC, MAN2A2, ACTN4, GSTM1, KIF23, SYK, KIF4A, SASH3, PTGFRN, RPS4Y1, CES1, GPX1,
UBA7, TRPM2, KIF3C, HEXB, PACS1, GFI1, MS4A14, PCBP4, H3-3A, GNAS, ARHGDIB, RPL7A, CEACAM6, DROSHA, TMSB4X, PKDCC, CNNM3, CORO1A, PLOD1, CD99, CPPED1, APEH, CHTF8, ERGIC3, PPP6R1,
PCDHGA11, KDM4A, CORO7, STIM1, ICA1, RAB1B, B4GALT3, CPQ, STING1, SEC14L1, TMEM106C, MKI67, FADS2, CCNB2, SYTL2, NAXE, FAR2, CDK1, CKAP2, RP11-371A22.1, PIPOX, ANTXR1, ASF1B, SERPINI1, PYGL,
ULK3, CPVL, TBL1X, COL11A1, GPR88, ADAM15, ECM1, FCER1G, AGT, USP51, SLC38A10, APOBEC3C, AMACR, AK5, SKA1, QSOX1, COMMD7, FUCA1, FES, RXRA, SESN1, HDAC1, ADCY7, GPX7, SETDB1,
LMO2, TCF19, MSH2, LMAN2, NUSAP1, VAT1, TOP2A, PRICKLE1, DCTN2, LGR4, NPTXR, NUCB1, TIMP2, HEY2, CPNE2, SCAMP5, GAS7, ITGAL, ASB13, RPL6, SUMF1, BMP4, AHNAK2, TREM2, LOXL3,
GBA1, ITM2C, CNN2, CLSTN2, FLOT2, ALOX5AP, RET, RP1-152L7.5, PLD4, MAN2B2, PCDHGC3, CD1D, RNF152, CAT, TMEM121B, VCAN, RHOBTB2, CREBBP, RP11-514O12.4, DLX3, PRKAB1, RP11-326A19.5, GIMAP6, HEXA, SLC7A8,
EEF1A1, CHPT1, PRC1, TACC3, CENPE, SCPEP1, RPL5, CIT, ANO10, TIPE2, USP1, SCARB1, RPL17, CD22, ABHD4, TP53I11, PCNA, KIF2C, CDKN2C, P2RY8, SCMH1, PEX26, SH3GLB2, PBK, ADD3,
SUSD1, RPS4X, CPNE1, HMGN2, SMAD3, RNASET2, PBXIP1, GRK2, RARRES1, DNM2, PIK3CD, PON2, PHACTR3, RENBP, PITPNC1, MRC2, ACCS, CENPA, STMN1, TXNDC12, PRR5L, PCDH7, OAF, CYB5R1, NDC80,
EFNB1, KIF20A, CENPF, EPDR1, COQ8A, RPS3A, FAM171A1, ESYT1, ELMO1, KANK2, FBXW5, ARHGEF6, CNPY3, ITPR1, HLA-E, PLA2G15, NUP210, BUB1, SERPINF1, SMPD1, TXNDC16, TMC6, ATP6V1C2, CAPNS1, MYL12A

Set: Limiting Biosynthetic Flux Sting-Dependent GSE73942 1
Study: GSE73942
